Organism: Homo sapiens
Source: Enrichr library LINCS L1000 Chem Pert
Set type: genes differentially expressed after treatment with a drug or compound
Resource: https://clue.io/

Up-regulated or higher (80):
- TM9SF1 (transmembrane 9 superfamily member 1)
- HBB (hemoglobin subunit beta)
- PSMD10 (proteasome 26S subunit, non-ATPase 10)
- NRIP3 (nuclear receptor interacting protein 3)
- HUS1 (HUS1 checkpoint clamp component)
- MPP3 (MAGUK p55 scaffold protein 3)
- SPICE1 (spindle and centriole associated protein 1)
- PATJ (PATJ crumbs cell polarity complex component)
- SIGLEC8 (sialic acid binding Ig like lectin 8)
- TCF12 (transcription factor 12)
- NPAS2 (neuronal PAS domain protein 2)
- INO80B (INO80 complex subunit B)
- PHC1 (polyhomeotic homolog 1)
- IL22RA1 (interleukin 22 receptor subunit alpha 1)
- ENDOU (endonuclease, poly(U) specific)
- MVB12B (multivesicular body subunit 12B)
- IL6ST (interleukin 6 cytokine family signal transducer)
- EIF5A (eukaryotic translation initiation factor 5A)
- DTNA (dystrobrevin alpha)
- P2RY13 (purinergic receptor P2Y13)
- IL12A (interleukin 12A)
- CDC14A (cell division cycle 14A)
- ITGB1BP1 (integrin subunit beta 1 binding protein 1)
- OGT (O-linked N-acetylglucosamine (GlcNAc) transferase)
- KDM4A (lysine demethylase 4A)
- TIMP3 (TIMP metallopeptidase inhibitor 3)
- DNM1L (dynamin 1L)
- TJAP1 (tight junction associated protein 1)
- TBC1D1 (TBC1 domain family member 1)
- ARHGAP32 (Rho GTPase activating protein 32)
- PSD4 (pleckstrin and Sec7 domain containing 4)
- YME1L1 (YME1 like 1 ATPase)
- ARHGAP33 (Rho GTPase activating protein 33)
- MOG (myelin oligodendrocyte glycoprotein)
- TAF1D (TATA-box binding protein associated factor, RNA polymerase I subunit D)
- SYNRG (synergin gamma)
- XPNPEP1 (X-prolyl aminopeptidase 1)
- ALG12 (ALG12 alpha-1,6-mannosyltransferase)
- SFRP1 (secreted frizzled related protein 1)
- LMO4 (LIM domain only 4)
- CAPG (capping actin protein, gelsolin like)
- RBKS (ribokinase)
- HAVCR1 (hepatitis A virus cellular receptor 1)
- NRXN2 (neurexin 2)
- WWOX (WW domain containing oxidoreductase)
- PSG3 (pregnancy specific beta-1-glycoprotein 3)
- SEC23A (SEC23 homolog A, COPII component)
- ACTL7A (actin like 7A)
- HSPG2 (heparan sulfate proteoglycan 2)
- CCDC30 (coiled-coil domain containing 30)
- ITCH (itchy E3 ubiquitin protein ligase)
- DNMT1 (DNA methyltransferase 1)
- NFIB (nuclear factor I B)
- TAPBPL (TAP binding protein like)
- ETF1 (eukaryotic translation termination factor 1)
- TAF6 (TATA-box binding protein associated factor 6)
- TAFAZZIN (tafazzin, phospholipid-lysophospholipid transacylase)
- PTMA (prothymosin alpha)
- ARHGEF12 (Rho guanine nucleotide exchange factor 12)
- EVI5 (ecotropic viral integration site 5)
- TBX10 (T-box transcription factor 10)
- CYP2E1 (cytochrome P450 family 2 subfamily E member 1)
- IQSEC3 (IQ motif and Sec7 domain ArfGEF 3)
- IL13RA1 (interleukin 13 receptor subunit alpha 1)
- HUNK (hormonally up-regulated Neu-associated kinase)
- NPR1 (natriuretic peptide receptor 1)
- PRKCH (protein kinase C eta)
- NPM1 (nucleophosmin 1)
- PPP1CA (protein phosphatase 1 catalytic subunit alpha)
- IGHMBP2 (immunoglobulin mu DNA binding protein 2)
- IGFALS (insulin like growth factor binding protein acid labile subunit)
- NFKBIB (NFKB inhibitor beta)
- CXCR4 (C-X-C motif chemokine receptor 4)
- TCP10L3 (t-complex 10 like 3 (pseudogene))
- CCNB2 (cyclin B2)
- BRD3OS (BRD3 opposite strand)
- DPF2 (double PHD fingers 2)
- SLC19A4P (solute carrier family 19 member 4, pseudogene)
- MARS1 (methionyl-tRNA synthetase 1)
- UBR7 (ubiquitin protein ligase E3 component n-recognin 7)

Down-regulated or lower (51):
- COL8A1 (collagen type VIII alpha 1 chain)
- ATXN7L1 (ataxin 7 like 1)
- GTF2E2 (general transcription factor IIE subunit 2)
- SBSPON (somatomedin B and thrombospondin type 1 domain containing)
- PCNX4 (pecanex 4)
- DHRS12 (dehydrogenase/reductase 12)
- NOSIP (nitric oxide synthase interacting protein)
- HCG4 (HLA complex group 4)
- CCDC92 (coiled-coil domain containing 92)
- PVRIG (PVR related immunoglobulin domain containing)
- DHRS2 (dehydrogenase/reductase 2)
- ARTN (artemin)
- UFM1 (ubiquitin fold modifier 1)
- HCG4B (HLA complex group 4B)
- AGL (amylo-alpha-1,6-glucosidase and 4-alpha-glucanotransferase)
- CCL18 (C-C motif chemokine ligand 18)
- CLCN7 (Cl-/H+ antiporter 7)
- EIF2D (eukaryotic translation initiation factor 2D)
- CHL1 (cell adhesion molecule L1 like)
- CA12 (carbonic anhydrase 12)
- TIMELESS (timeless circadian regulator)
- MMP1 (matrix metallopeptidase 1)
- BNC2 (basonuclin zinc finger protein 2)
- BABAM2 (BRISC and BRCA1 A complex member 2)
- BAX (BCL2 associated X, apoptosis regulator)
- CACNB1 (calcium voltage-gated channel auxiliary subunit beta 1)
- FOXG1 (forkhead box G1)
- BAHD1 (bromo adjacent homology domain containing 1)
- ADSS2 (adenylosuccinate synthase 2)
- ATG3 (autophagy related 3)
- ABHD2 (abhydrolase domain containing 2, acylglycerol lipase)
- CENPM (centromere protein M)
- ESRRA (estrogen related receptor alpha)
- ARPP19 (cAMP regulated phosphoprotein 19)
- ATP6V0A2 (ATPase H+ transporting V0 subunit a2)
- PTGS1 (prostaglandin-endoperoxide synthase 1)
- AMOT (angiomotin)
- NAXD (NAD(P)HX dehydratase)
- IGL (immunoglobulin lambda locus)
- DAG1 (dystroglycan 1)
- HLTF (helicase like transcription factor)
- GGA1 (golgi associated, gamma adaptin ear containing, ARF binding protein 1)
- P4HA2 (prolyl 4-hydroxylase subunit alpha 2)
- EHMT1 (euchromatic histone lysine methyltransferase 1)
- ADCY2 (adenylate cyclase 2)
- BRD4 (bromodomain containing 4)
- TIPARP (TCDD inducible poly(ADP-ribose) polymerase)
- VIPAS39 (VPS33B interacting protein, apical-basolateral polarity regulator, spe-39 homolog)
- C6orf62 (chromosome 6 open reading frame 62)
- HEBP1 (heme binding protein 1)
- ASMTL-AS1 (ASMTL antisense RNA 1)

Gene set: CPC003 HA1E 24H-sb 221284-10.0
